# GSE181521 0 V 1 METFORMIN HUMAN

Organism: Homo sapiens
Source: Enrichr library RummaGEO DrugPerturbations 2025
Set type: genes differentially expressed after treatment with a drug or compound
Resource: https://rummageo.com/

Up-regulated or higher (365):
ABLIM3, ACADVL, ACOX2, ADAM9, ADM2, ADSL, AJUBA, AKNA, ALDH1L2, ALDH2, ANK2, ANXA2, ANXA3, APOL6, AREG, ARFGAP3, ARHGAP9, ARHGEF2, ARRDC3, ASNS, ATF3, ATF4, AXL, B9D1, BCAR3,
BCAT1, BEX2, BHLHA15, BICC1, BMERB1, C1QTNF1, C3, CALCOCO2, CANX, CAPN2, CARS1, CBX4, CCDC50, CCND1, CCPG1, CCT4, CD109, CDC42EP1, CDV3, CEBPB, CEBPG, CFAP298, CFAP36, CHAC1, CHCHD10,
CHPF, CIZ1, CLIC4, COASY, COG5, COL18A1, COL7A1, COPG1, COX7A2L, CRYBG2, CSNK1A1, CSRP1, DBNDD2, DDIT3, DDIT4, DDX56, DMKN, DNAJC10, DOK7, DUSP5, EBNA1BP2, EDF1, EEF1A1, EEF1B2, EIF1,
EIF2D, EIF2S2, EIF2S3, EIF3C, EIF4A2, EIF4EBP1, EIF4G2, EIF5, EPOP, EPRS1, EREG, ERN1, ESYT1, ETV4, F7, FARP1, FAU, FGFR3, FKBP10, FKBP4, FLNA, FLOT1, FOSL1, FSTL3, FTH1,
FZR1, GADD45A, GARS1, GART, GCC1, GFPT1, GHITM, GNA12, GOLT1A, GPAT3, GPR108, GPT2, GPX1, GRAMD1A, GRB10, GTSF1, HABP2, HAVCR1, HAX1, HID1, HKDC1, HLA-B, HLF, HM13, HOXB9,
HSPA13, HSPA1B, HSPA5, HSPA9, HSPG2, HYOU1, IARS1, ICAM1, IDH1, IDS, IER3, IER5L, IFRD1, IFT46, IL18, IL6R, INAVA, INHBB, INHBE, ISG20, ITGA5, ITGB1, ITPR3, JAK1, JDP2,
JUN, KCNF1, KCTD17, KIF1A, KIF21B, KLF4, KLHDC7B, KRT18, KRT8, LAMP3, LARS1, LASP1, LGALS3BP, LMO4, LOC102724560, LONP1, LOXL4, LRPPRC, LRRC59, LRRC8D, MAFK, MAN2A2, MAP1B, MARS1, MCFD2,
MED8, MICAL2, MMP1, MOCOS, MORC4, MOV10L1, MRPL13, MT1X, MT2A, MTHFD1L, MTHFD2, MYOF, MYRF, N4BP3, NAA10, NARS1, NAV2, NBPF1, NFE2L1, NFIL3, NHSL1, NIBAN1, NPIPA2, NQO2, OGT,
OSBPL6, P4HB, PABPC1L, PAQR5, PARP12, PCK2, PDLIM1, PFKP, PGM3, PHB2, PHGDH, PIK3AP1, PITPNM1, PKD1, PKN1, PLAU, PLXND1, PMAIP1, PPIC, PPIE, PRDX5, PREB, PRNP, PSAT1, PSMA6,
PTGFRN, PTPRF, PYCR1, PYCR2, PYGB, RAB32, RABEPK, RACK1, RASD1, RBCK1, RCN1, RFNG, RHOB, RHOC, RNF187, ROBO1, RPL12, RPL17-C18orf32, RPL18A, RPL26, RPL27, RPL3, RPL31, RPL32, RPL36A,
RPL37, RPL4, RPL8, RPLP0, RPLP1, RPS10, RPS12, RPS13, RPS17, RPS18, RPS2, RPS27A, RPS4X, RPS5, RPS6, RPS7, RPS8, RTCA, S100P, SARS1, SCO2, SEC14L2, SEC23B, SEC61A1, SEL1L3,
SELENOM, SERINC2, SERP1, SERPINB8, SERPINB9, SERPINH1, SESN2, SET, SEZ6L2, SH2D5, SH3BP2, SH3KBP1, SHB, SHMT2, SHTN1, SLC18B1, SLC1A4, SLC1A5, SLC22A15, SLC30A1, SLC31A1, SLC38A3, SLC3A2, SLC43A1, SLC51B,
SLC6A9, SLC7A1, SLC7A3, SLC7A5, SLC9A1, SMOX, SNORC, SOCS2, SPATS2L, SRMS, SRP72, SSR1, SSR3, SSRP1, STC2, STOML2, STX16, STX3, SYTL5, TACC2, TAGLN2, TARS1, TCEA1, TCIM, TES,
TGFBI, TGM2, TIMP3, TLE1, TM4SF1, TMCC1, TMEM156, TMEM268, TNFRSF10B, TNFRSF12A, TNFRSF9, TPT1, TRIB3, TRIM25, TRMU, TSEN15, TUBB2B, TUBE1, UBA5, UBASH3B, UBXN11, UCHL1, ULBP1, UNC5B, UPP1,
VARS1, VAT1L, VEGFA, VGF, VLDLR, WARS1, WDR41, WWC1, XPOT, YARS1, ZFAND1, ZFP36, ZFP69B, ZPR1, ZYX

Down-regulated or lower (310):
SAC3D1, POLR2A, NAPEPLD, RNF44, SIK2, QPRT, CREB3L3, WIPI2, HMGCR, ANKRD17, G6PC1, CHAF1A, HDAC1, EIF4EBP2, WDR6, ELOVL2, SRSF2, STMN1, RNF5, NUSAP1, AS3MT, U2AF2, GAS2L1, RBM47, MAF,
DPEP3, DNAJC5, GCNT2, SERPIND1, RDH11, ADGRL2, MAGEA4, NDRG1, CD24, FCGRT, HNRNPL, KHSRP, HNRNPR, SMARCA1, FZD8, KANK2, C21orf58, WDR81, CD276, NCAPD2, CLDN1, GADD45B, PLOD2, FAM20A, MBTD1,
TRIM26, ZNF207, CTSA, CSNK1D, CHERP, KLHL15, LRRK1, SON, MXD4, SLC4A2, ARHGAP29, AURKA, BEX2, PPP6R3, RXRA, ARID3A, SREBF2, PGM1, RAB43, DHX15, IDH2, ECH1, GTF2I, LMNB2, CLCN7,
POU3F3, STAU1, SDF4, HNRNPC, YBX2, CARHSP1, TTC39C, DIDO1, PEG10, CD320, ITM2B, KLB, SNRNP70, SREBF1, GLTPD2, HS6ST1, TNRC18, RMI2, A2M, ARHGAP18, MCM4, HNRNPH2, NR5A2, PCNA, CLSTN1,
XBP1, CIC, CNNM1, MNT, NR4A2, ARHGEF39, SEPHS2, DBN1, KAZALD1, MAGED1, NDST1, TLCD4, HDAC5, ONECUT1, INSIG1, MKI67, PTBP1, CGN, SH3D19, PPP2R1B, FGA, KEAP1, UBE2QL1, PTOV1, JUP,
PTGER3, NHERF1, SQLE, FAM222A, FST, SVIP, TCAF1, ZNF217, BAZ2A, TKT, RAD21, UPF1, DHCR7, GTSE1, FRY, CTSD, SERPINA6, SAFB2, AMPD2, ZC3H4, FUS, SF3B1, MARCHF6, ASF1B, PEBP1,
H1-2, DHRS3, INCENP, SUPT6H, ITM2C, SLC35B2, UBE4B, DNMT1, STAG2, H2BC12, GPER1, FRAT2, EWSR1, FASN, BAG6, LIN7A, PRR12, BTBD2, KIF20A, FGG, TMT1A, TF, KCNC3, H2AC6, CTNNB1,
GJB1, LRP3, COBLL1, SMIM32, NCAPD3, EPN1, VCP, NCLN, SEMA4G, H2AZ2, BTG1, EGFR, HNRNPH1, TNK2, SLC25A23, TLE3, CXCL16, DDX46, POLRMT, BORCS7, ATP6V0A1, PHTF2, KLHL24, C2orf72, NT5DC2,
CHST12, IARS2, RTN4, IRF2BP1, LMBR1, PRRT1B, RAB37, CYTH1, LSM4, VCL, CENPF, EPHX1, NCALD, MCM5, HNRNPK, CDC50A, ADGRF3, ATP6V0C, OGA, NECTIN2, NLGN2, CNNM2, PER1, TCF7L1, IDI1,
UHRF1, SEMA3D, GALNT2, ABHD17A, CHDH, NME4, BCL6, PLCXD1, CASTOR2, RAB1B, SLC6A6, CHEK2, COQ8A, TRIM24, FBF1, E2F1, ANGPTL4, LGR4, ZNF512B, DEPP1, SMPD4, CALB1, CYB561A3, FOXA2, BRINP1,
NAA60, ITGA1, MAZ, REPIN1, CA2, TRIM28, GLMP, VDAC2, EPHA7, AURKB, IL1RAP, ISOC2, BKGD, TIMM13, TECR, ATG2A, MSH6, GRB2, HNRNPM, TYMS, TGFBR2, SPHK2, PGBD5, AKT2, FBXO2,
CHGA, CTNND1, ZBED1, PPP1R10, NACC1, MBNL1, CHRNA5, HNRNPA2B1, TFRC, ABCD3, MAP3K11, PTK2, PGAM4, MLLT1, BCAM, MVK, ARHGEF12, NR2F2, GRN, MCM7, NELFCD, PHACTR2, SELENOP, KANK1, TK1,
BRD2, DOCK4, PDZK1, SIPA1L3, GET4, HP1BP3, DCPS, XPO1, CACFD1, CLPTM1

Study: GSE181521
